Organism: Homo sapiens
Source: CM4AI KOLF21J CRISPRi Gene Perturbation Atlas, Harmonizome

Up-regulated genes (289):
SSUH2, ADGRE3, PAGE4, GDPD2, FDX1, MBOAT4, ERGIC1, KCNJ4, GNAT2, SLCO2B1, SNX30, AP4E1, GNG14, ARID4A, SAXO5, HAUS5, HSPB8, FOXD1, ADAM21, NANOGP8, RSPH6A, ACP7, PLCD4, TYW5, NRDC,
TRPA1, CTF1, PYCR3, FLNC, ALKAL1, TTC9B, LRRC1, GABRG1, MBLAC1, NACC1, CSF1, FECH, PAQR9, LGALS2, PIGZ, TWSG1, PANK4, PRDM16, PATL1, UBIAD1, UQCRC2, SPEN, GPBP1L1, SLC4A3, TAMALIN,
FGF18, NPIPA2, EXOC5, RGS22, FITM1, RANBP17, PLA1A, SACK1E, OR10AG1, NTM, FAM110D, SPNS2, CILP2, COXFA4L2, PRR5L, ALG5, UNC80, EXOC3L1, CFAP141, VPS53, MELTF, MYL7, CPZ, CALML6, DIXDC1,
TBX3, RASGRP4, KCNIP4, MAT1A, SIAH3, RIN3, SRL, REC114, IMPG2, TINCR, SPATA32, HLA-DPA1, EIF3CL, APOBEC3G, OR52E5, TRIM17, SPESP1, VN1R1, GTF2H2, SYT5, MOB3C, TNFRSF18, XG, REM2, FBXO11,
SPARC, CPNE5, SRRM5, DHX58, OR14A16, ACAN, KLK14, SSX1, CHIC2, CDC23, IHO1, ZNF441, ALPK2, RIPPLY2, ANK3, PIM2, SLC22A8, RASGRP3, NOTCH2NLR, IGSF21, ARHGEF16, DCUN1D2, BRMS1, CNTN2, GPR162,
OR56A1, GRAMD2A, RAC1, SHOX, VAV2, TMC8, SETDB1, TMPRSS4, CXorf49C, LTB4R2, SEMA4F, KCNJ14, PARP15, C6orf163, HSD3B7, PUS7, TAF4, BEND2, SCO1, IRF8, SASH3, STX19, SLC8B1, NPIPB9, FRMD1,
NFKB2, LCP1, EME2, ATXN1L, G6PC1, PAK4, TTC3, PRR22, HYPK, NFRKB, KCNK13, TRMT9B, S100A1, KCNK10, CCDC83, LAPTM4A, FAM171B, ZCWPW2, CHST5, RLN1, CDH24, EML2, ANGPT2, MYO1G, SEPTIN4,
SAXO4, CASP10, PDE7B, WSCD2, ZNF703, CTBP1, XK, TMC2, IFIT2, ZMYND10, SPAG4, IP6K3, SEPTIN12, RPP14, MBD3L3, MYH15, ELAVL3, LRRC37A, WAS, PLEKHD1, STRC, NUPR1, PNMA8B, GABRA4, CCK,
BIRC2, WNT3A, PDCL2, PGA5, DNA2, NMB, H2BC14, CHL1, SLC36A2, CCNP, FAM229A, IFT70A, PCDHAC2, FAM209B, PTK2, F5, ZNF658, CIP2A, TSPOAP1, EVA1C, BTBD9, TESK1, GAL3ST4, CX3CL1, SLC5A8,
C2orf66, LRRC43, WDR1, LOC122526780, GTSF1, GP1BB, CCDC170, KCNA3, PRSS27, OR52P1, SLC35B1, TMEM190, PTPRH, SLC5A11, LRRK2, IL17RD, PDLIM7, HLA-DQB1, ADCK5, LIPH, PEAR1, WDR64, THBD, HMX3, COL15A1,
TSPAN19, FRS3, FZD9, ROR1, AOC1, GREM2, HS3ST4, LTB4R, ZNF404, GIPC3, SRPX, HAL, LMNTD1, TM9SF2, USP50, MAP3K15, COL19A1, ADAM33, DNAH8, CYP2C8, BAHCC1, MGME1, NUDT18, WDR88, GAD2,
BCO1, RNF183, TIAM2, PLCL1, DPYSL4, TCF12, VSIG10L2, CELA2A, CHRD, AZIN2, LONRF3, SUSD2, CYP3A43, SPIRE2

Silenced gene: UBL5
